# Genes Down-Regulated In Mbf1 Suppressor Deletion In Htt103Q Yeasts Vs Control Htt25Q Strain GSE18644

Organism: Homo sapiens
Source: Enrichr library HDSigDB Human 2021
Set type: gene signatures collected for Huntington's disease research
Resource: https://www.hdinhd.org/

Genes (969):
WDR33, DERL1, REEP5, ADCK2, EXOC6, PYGL, TRAPPC4, THUMPD1, TREH, NAA11, SLC30A7, NAXD, MPC2, CNOT2, GPX4, DECR2, SRPRA, POLH, OGDH, MAPK1, AQP3, ZDHHC13, SMC1A, RBSN, CRLS1,
MYL3, COQ7, HAGH, GALT, NCBP2L, XYLB, ACSL5, LARS2, LSM5, HMCES, SUPT3H, MRPS16, MNAT1, GGT7, ALDH5A1, GAPDHS, TOMM20, AGPAT3, AMPD2, HSPA1B, ATP6V1B1, FZR1, PFKFB4, RPL4, IAH1,
PSPH, TVP23A, TAF9, ATP13A3, PIP4K2C, BRDT, UBXN7, ABHD5, MTG1, SNIP1, HTATSF1, PAK3, PPP6R3, SUPT6H, POLA2, GMFB, HK1, RPLP2, IWS1, VPS45, RCC1, HSPH1, TIMM9, SPHK1, CLGN,
RPL29, FDXR, TPI1, AADAT, MAP2K5, YIPF1, MSH3, WDR89, TUBA4A, TMED4, TUBGCP3, RPL39, GORASP2, PYGB, TGFBRAP1, ATAD2B, PRODH2, ATP5PD, ARPC5L, VPS28, EIF5, SGK2, CNIH2, UBE2D1, SMARCD2,
STX7, IMMP1L, TUBA1C, HSPA1A, HSPA4, IDNK, NAALAD2, AK2, MMS19, GGTLC2, DBR1, GNA14, TMEM115, TOP3A, CNIH4, UQCRFS1P1, MED14, RNF103-CHMP3, PRPF8, SERF1A, RPL26L1, GLRX2, RPL27A, CDK7, ZDHHC17,
UAP1L1, LDHD, IMPA1, GPX8, TMA7B, FKBP1B, AKR1B15, ARHGDIA, GRAMD1B, EMC3, TMCO4, RABGAP1, RPL14, RAB13, UQCRB, ACTR2, PGGHG, SUPT4H1, FGGY, STK24, COPZ2, DENND11, GABARAPL3, TOMM20L, NFS1,
PDPK2P, PIK3C3, RPS12, PRELID3A, ATP7A, CTR9, RPS27A, BRD4, PFKFB2, RAD51, USP12, FIGN, SLC25A26, RAB5B, TTC39A, TAF10, RUVBL1, SEH1L, TACO1, PRKAG1, GRAMD1C, SNRPD3, PRKAA1, ROMO1, DNAJA1,
XPNPEP1, BCAP31, PRPF3, VPS29, PASK, RPL37AP8, SLC25A40, LIG4, LSM3, SLC39A7, TIMM8A, GMIP, CALR, GGTLC3, IPO7, ENTPD7, MRPL4, ARHGDIB, GYS1, EIF6, RWDD1, WDR45B, TLDC2, BCAT2, GSK3A,
RPL35A, PRKAA2, FAP, SEC61G, EIF3A, NXF3, GGA2, ABCC6, RAB5A, GTF2E2, ATP13A2, POLR3K, HELLS, MYL4, TUFM, PPP2CB, LSM4, COX6A2, FIGNL1, POLR2J, CHKB, UBE2N, IMPDH1, RPS26P11, PEX5,
DSCC1, PEPD, UQCR10, GAPDH, VPS4B, RPS10, PNPLA6, RPS21, LPGAT1, ARPC2, HSP90AB1, SNX12, TAF2, GNA15, ARG1, ANAPC5, DNA2, IDH3G, GMFG, MAPK3, CFDP1, ATP6V1G3, ACER3, ATP2B2, VPS54,
HSP90AA4P, TMBIM1, SNRPD1, YME1L1, MAPRE3, MYL1, PEX13, RPL37A, RPS14, CDIPT, CDK12, CDC14C, PLK1, SNRPE, PPP3CA, USP14, SAE1, PPAN-P2RY11, PGLS, MPV17, CHAC2, PEX3, ABHD11, MAN2C1, HSP90AB3P,
FKBP1A, MRE11, WDR46, TAF5, SMC1B, SLC25A5, STT3B, GNAQ, ARF6, TXN, TCP11L1, CNIH1, MAPRE2, TAF13, GNAI2, ERCC8, HSPA4L, LIPT2, SURF1, ENTPD4, SNX1, GLUL, LSM2, DPP10, KDELR1,
PSMB3, ATP6V1B2, USP5, RFC1, ALDH4A1, TMED9, TIMM8B, PRDX6, GNA11, SUGT1, GNAL, MAP2K2, RPL15, BTAF1, TDP1, RPRD1B, BCS1L, KIFC1, XPC, PAK1, RPL7L1, ABHD13, CRY2, FIGNL2, FARSA,
PIGK, NCS1, ABCD1, PPP2CA, MTHFS, SPHK2, INO80, ALDH18A1, MIOS, WIPI1, CNOT3, SNRPA, POLG, COX17, PYGM, RBBP7, TRMT10A, AFG1L, RBBP4, BRD2, PIF1, PGM1, SNRPA1, ALPP, ACAA1,
ARG2, CTDP1, YJU2, ING3, SF3B4, NAXE, PSMC1, TCP11, BMP2K, EMC1, ABAT, TBCB, WARS2, STAM2, MRPS14, PEX12, NME1, GRPEL2, PSMD13, MAPRE1, HSD17B3, CDC37, UBE2J2, RPS16, MED31,
PRUNE1, POLR2C, PGM2L1, CDC37L1, HPCAL4, ELP2, GOSR1, PRKACA, ARPC1A, TIMM10, DDX3X, ACTR5, RPL27, HLCS, RPL26, ELOF1, SLC9A9, ENPP4, VPS4A, NIF3L1, TRMT112, ISCA2, COG3, VDAC2, NARS2,
MDP1, STX18, HSPE1, RNF14, SIL1, HIKESHI, LCLAT1, IDH2, SCYL1, ARPC5, ATP2B4, GK2, MICOS10, STAM, PTRH2, USP46, SLC30A10, GPCPD1, PIAS4, SORT1, CHMP1B, YPEL3, GBE1, PRDX1, GGT3P,
MECR, BRD3, USO1, CHAC1, MCM7, DBI, SERF2, CPSF4, NME2, CDC14B, ATP6V1G1, NPRL2, TUBA1A, ENOPH1, RANBP3, MSRB3, SMPDL3B, RPS7, SLC8B1, MDH2, IARS1, UBE2V2, DYNLL2, RNGTT, RPL22,
TMEM87A, DAD1, UPRT, RPL23A, TAF5L, DR1, BCAT1, TRAPPC5, MTRF1L, RPS15A, SMARCA5, XPNPEP2, STX12, CHMP4B, GTPBP3, LIG1, TMEM184C, POLR2J3, PDCD6IP, RAD54B, POMP, BUD13, EDF1, PIP5K1A, PCYT1A,
INO80C, NEK2, BOLA2, NEDD8, HSPA2, UAP1, MED7, WDR44, ISCU, NME3, HIP1, STX5, DHDDS, TUBA3C, MTRFR, ABCB10, QPCT, CDC5L, STXBP5L, ABCC1, AP1M2, LIPT1, ATP5F1A, ATP10D, DCAF7,
SYNJ1, NAALADL1, ACBD7, PRODH, DCPS, PSMB2, CTPS2, PRDX2, CDK5, GGT2P, RPL36, CHMP4BP1, RPL30, NUTF2, COA4, PLPP4, PRPF4, ATP10A, NCAPD2, PRELID1, PITRM1, MTO1, GTF2H3, NGLY1, KAT5,
TBC1D17, SIRT1, GSK3B, RPS24, YPEL5, VAMP4, SARS2, TAF7, NME1-NME2, MSH2, RPL22L1, METAP1, GRHPR, AGL, ARHGDIG, UQCRFS1, FARS2, RBM34, MON1A, PRKACB, AP2A1, MRPL12, WIPI2, PYCR2, BBOX1,
D2HGDH, SEC14L5, RPL36A, IMPDH2, PBDC1, PRKAG2, POP4, MON1B, AKR1E2, PDCD5, ABCC3, HSPA8, TMF1, UBE2M, EXO1, ATPAF1, PIGZ, SLC2A1, ATR, TIPRL, ARL1, USP7, CNOT9, SEC24B, AP2S1,
QARS1, GNA12, ERCC2, VSNL1, GNAO1, PGAP1, RPLP1, ALPL, RPS9, RPS6KB2, RPL24, PGRMC2, HMOX2, BLMH, LTN1, PGM5, IPO8, RPS25, PC, MAP2K1, GNA13, PRKCE, FPGS, ACSF3, CUX1,
ERMP1, GGTLC1, SLU7, NPEPPS, TCP11X2, TVP23C-CDRT4, SDHAF3, CHMP5, RARS2, ATG3, MRPL15, BOLA2B, SEC24A, ALPI, DRAP1, AP1M1, CYB5R3, ENPP5, ALPG, VAPB, TRIT1, SNX3, GUK1, ATP5F1D, SLC9A6,
PAK2, CDC7, SH3YL1, GRTP1, SYNJ2, SDHAF2, FLAD1, PLPP5, MRPS12, NIPBL, TADA2A, YJEFN3, TUBA3D, SNAP91, HMOX1, CYB5R2, AK6, TVP23B, PTPA, RPUSD2, AGXT, ENPP2, RICTOR, ARL2, BDP1,
LYRM4, RBMX2, RPL39L, PEX7, KDM5B, DBNL, MCM2, RPL23, TXNL4A, WDR1, GNPNAT1, PCYT1B, SLC35F5, THNSL2, MRPL32, APEX2, QPCTL, AMPD1, OGDHL, MCM4, HEMK1, PPP1R7, AP2A2, UBC, ATP7B,
CYCS, PMS2, SLC25A3, SC5D, RPRD1A, ANAPC11, TSG101, MED21, CHKA, PPIF, GGT1, SLC25A16, RPS28, SNX2, POLA1, GGT5, MTRF1, PPP2R1B, EEF1A2, GABARAP, IGHMBP2, TUBG1, TAF9B, HSCB, CHEK2,
VDAC3, NME2P1, EXOSC9, SUCLA2, RPS26, NAPA, METTL1, CHMP3, GRAMD1A, UFD1, COQ8B, NTMT1, RPL7, ACP1, SELENOO, DYNLL1, TRAPPC3, HIPK2, POLR3B, CTNS, ATAD2, GYS2, TBCA, PSMC6, MRPL11,
METTL14, PNPLA7, KLHDC4, RPL17, TRMT10B, TTC39C, GPX7, PLPBP, FNTA, MYL6, ZMAT2, ABCD2, CHD2, ALG14, RAB8B, UBE2H, ATXN10, CARNMT1, UBB, RPL10A, PYCR3, YIPF6, OAT, HSPA1L, REXO2,
SGPL1, RPS3A, SLC2A3, CDC45, TMBIM4, CLINT1, UBA2, POLR2L, GCK, VPS72, IPO4, GABARAPL1, NAALADL2, EXOC1, LSM6, MORF4L2, PFKFB3, CPSF1, GTF3C5, COQ8A, POLR2B, AANAT, PGM3, DTYMK, MLST8,
UBA52, ABCC2, CHMP4C, PRKAG3, ABHD4, SLC2A14, TRAPPC3L, COPB2, TCP11L2, HSPD1, GLRX5, ECPAS, PGRMC1, STT3A, EEF1AKMT2, RAB8A, PARL, RFC2, PPAN, RFK, OLA1, POLR2J2, PLK2, SRP54, FOLH1B,
PYCR1, IDH1, TAGLN2, ARPC1B, ACSL1, GTF2F2, EXOC2, PPP2R1A, GTF2A2, UBL5, POLR2D, SCFD1, SRXN1, USP13, WDR48, IDH3B, CAMKK2, COPZ1, ZC3H15, PRELID3B, PSMD4, SERF1B, RAB1A, MYL6B, SLC25A39,
IMPA2, COX6A1, MRPL34, PRPF39, NUP98, RPL18, FHIT, DDX47, SLC39A13, HIP1R, KDELR2, STX16, DNAJB1, ERCC5, UBR2, PRKAB1, DPP6, NCBP2, PRKAB2, WDR26, TSTD1, NUBP1, RMND1, CDC14A, MCCC1,
REEP6, TUBG2, ATP6V1D, CTPS1, GPD2, NCAPG, TADA2B, SLC38A11, EIF2B5, UBE2I, VBP1, ENPP6, NXF1, FKBP1C, SOD1, CDK18, TUBA1B, HIPK3, TALDO1, ARPC4, AKR1B10, DNAJC21, ATP23, PSMD7, NME4,
MTERF1, COQ2, VAPA, MINPP1, NDC80, NFYB, H2AZ2, DCAKD, HSD17B12, LDAH, NCALD, GFER, EVI5L, CANX, RPL12, AVL9, RAD18, POLE3, DDX3Y, CDK2, PEX5L, LSG1, SNRPF, DNAJA4, KDELR3,
HAGHL, ENPP3, PFKFB1, VAMP7, APIP, ATOX1, RPL32, TUBGCP2, HACL1, RFC5, VDAC1, MORF4L1, SMARCA1, PDPK1, TRIAP1, UROS, SLC15A1, PHGDH, AFG3L2, PEX10, PGM2, EARS2, SKP1, PPP3CB, IPO11,
SLC30A1, YKT6, SF3A3, TMA7, ATG2B, SORL1, UBE2NL, H2AZ1, PPP3CC, AMPD3, RAB5C, TMEM87B, RPL9, CHMP6, TKFC, CNN2, ENPP1, FOLH1, ELOC, DPP4, SLC15A4, EXOC6B, PSMC4, HPCAL1, HSP90AA1,
EXOC8, GDA, YEATS4, APRT, HSPA9, EXOSC4, KIF11, GALE, GSR, UPF2, BUB1B, CHD1, GBF1, TVP23C, NAPB, PNPO, TUBA8, GRPEL1, TRAPPC2

Study: GSE18644
